Organism: Homo sapiens
Source: Harmonizome dataset LINCS L1000 CMAP CRISPR Knockout Consensus Signatures
Set type: gene perturbation
Association: gene-gene associations by differential expression of gene A following perturbation of gene B
Measurement: gene expression by L1000 assay

Increased expression (248):
CTNND1, S100A9, CSTA, S100A8, POU2AF1, CYP4B1, CTSH, NVL, PRSS8, IGFBP2, USP7, FTH1, SLC38A1, H1-2, RGCC, HSPA1A, CD27, CDC42, CD79A, GPRC5A, CA2, VAMP8, FOLR1, ZNF91, CTSD,
TNFRSF12A, S100A2, PIK3CA, MMP9, SGK1, BTG1, ISG15, PAX5, SLPI, IPO13, HTRA1, MLF1, TFRC, CD40, CD9, CXCL13, KRT7, ADAMDEC1, GADD45A, LITAF, SDC2, ID3, IL7R, NUPR1, CRK,
TCL1A, BIK, CA12, PTK2, MS4A1, ENC1, CCL20, S100A14, STAG3, KRT81, CRABP2, NMU, LTB, CD22, WTAP, FPGS, KCTD5, IPCEF1, GOLT1B, EPS8, TPSAB1, H2BC5, TNNT1, H2BC12, TACSTD2,
GRB2, CD58, CHPT1, TMEM131L, CCL19, BLNK, CD52, TMEM184C, LAMP3, TGFA, RFTN1, SLC39A8, UXT, ANXA3, ODC1, H2BC9, TBC1D9, CUL3, CLDN4, IRX5, CD19, TIMM22, SINHCAF, PTGES, TMEM243,
CXCL9, MYO1B, ADORA2B, RSL1D1, DSP, FAM171A1, CD79B, NCF1C, TOB1, SOCS1, TPM4, RRAS2, LYRM4, BANK1, TOM1L1, PLEKHF2, ACP5, MYC, FST, RNF167, PLA2G4A, ATP2B1, ATOX1, HPCAL1, AQP3,
BTG3, MICAL2, NETO2, PIP5K1A, DCK, PDCD10, ABCG1, DIPK1A, INHBA, EREG, TRAPPC6A, ISG20L2, CYP27B1, DSE, HSPH1, NAA15, NIP7, ZNF430, PTK2B, SDC1, C3orf52, ZNF277, CD55, POLR2I, LRRC1,
PALLD, CXCL10, AMIGO2, HNMT, EVI2A, ISG20, SPINT2, BRD4, RNASE1, SEPHS2, RHCG, RAB13, KLF5, POLR2L, KRT16, CITED2, EXOSC4, PLK2, SYNGR2, HSD11B2, ZNHIT1, RGS10, PON3, ARPC4, KRT6A,
CACNA1A, CPM, PERP, SMURF2, DNAJB9, EIF2AK3, HSPE1, DEGS1, RALA, KLK5, OSGIN1, NDUFB5, AK1, IFT57, CST6, MAIP1, RND3, RGS13, TUBA4A, YBX3, ZNF195, IFI44L, TOR4A, PECR, WASL,
KYNU, LGALS2, TGFBI, ZNF394, AMDHD2, KRT6B, MSMO1, ANTKMT, MAPK6, CD59, SNAI2, LYRM2, WFDC2, RC3H2, PTP4A1, FIS1, CD82, POLDIP2, BUD31, TNFSF10, AP1M2, SIK1, HPRT1, CXCR5, ETF1,
LBH, PHLDA2, GALNT3, EPAS1, YRDC, UCP2, CCR7, MET, RAB5C, BRD2, FOXG1, MAL, COCH, SPIB, FXYD2, TCEAL9, TRMT112, MECOM, AP1S1, CLDN3, ARPP21, CRYM, LHFPL2

Decreased expression (250):
IGFBP5, DPYSL3, SORBS1, SPARC, PLA2G2A, COL15A1, COL1A2, FHL1, CHEK2, SYNM, COL3A1, ATP1A2, GLOD4, RGS5, XPO7, PCSK1, TFF1, ABCA8, TGFBR3, PRUNE2, PBX1, VCL, A2M, ID4, MGP,
ITM2A, CAV1, SERPINA1, PRKDC, DMD, NRN1, PTPRN2, SLC4A4, RET, TMEM47, CASP10, LAMA4, NKX2-2, EPB41L3, DLK1, PTCH1, CX3CR1, ITSN1, ITGA7, ACTG2, PNISR, SRPX, PRDX2, GSTA4, CD93,
RCAN2, TFF3, GOLGA8H, MEN1, COL6A2, ALDH1A1, DAPK1, MYH11, STK10, ANP32E, ZC3H13, DDX17, COL6A3, GPM6B, TADA2A, NES, BEX1, CADM1, FMO2, ZBTB20, HILPDA, KANK2, FGFR1, OLFM1, IMPA2,
ADM, COLEC12, NTS, NCAPD3, GAS1, NRCAM, PTGIS, ZNF589, BHLHE41, CCNB1, NANOG, NFASC, TUBB2B, F3, RBPMS, EGR2, NQO2, KCNJ16, COL6A1, AKAP7, NID2, ANK2, COL5A2, SELENOP, THBS4,
SNX1, GRIA2, SORD, JAM3, OGT, FSTL1, AQP1, SNX7, MTMR11, STEAP1, PDZRN4, PSAT1, SLC6A8, QKI, SMC1A, IFI16, PDZRN3, SFRP1, SERPINB6, STON1, AGTR1, OPHN1, SEC14L1, IGF1, MLEC,
APLP2, ABCB1, BGN, CASP1, NACC2, SPOCK1, ANXA6, FBLN1, CDO1, PDZK1, MPDZ, NTRK2, DNMT3B, ZEB2, DES, EEF1A2, CDK2, AGT, RBM6, NOVA1, HSPB8, CBR3, AKR1B10, POSTN, CSAD,
RERE, NCAM1, IL13RA2, TMX4, SCD, TPM2, AGR2, SACS, LGALS1, CHRDL1, LIN28A, PFKFB3, CNDP2, PSIP1, RALB, VPS72, MMP1, ACADVL, KCND3, PRC1, MERTK, PIK3C2B, MACF1, LUC7L3, PNMA2,
NEFH, SSPN, PLSCR4, JMJD6, NOTCH2NLA, GYG2, NID1, PGD, TTC39A, FBLN2, GATM, UBR4, CHN2, RBM34, DDR2, TNS1, RUSC1, NUDT11, TCN1, LIG1, DHRS2, LMNB2, MSANTD2, ZNF318, GPX2,
RTN1, ARHGAP19, HNRNPA2B1, ENPP1, AKT3, HBB, LUM, POLA1, FNBP1, ADGRG2, ALDOC, MYBPC1, ENPP4, CALCA, PSMD11, KIF20A, SORL1, CPD, KIF1B, COL9A3, ICMT, JAKMIP2, RADX, GREB1, EPRS1,
MSX1, RARRES1, CDH2, TLE4, SKIC3, PLN, PTPRD, DCHS1, LDB2, ADAMTS5, SPARCL1, COL14A1, MYO1F, NF1, NCALD, ANO1, HYOU1, PRF1, ECPAS, SRSF5, RPS6KC1, HNRNPH1, R3HDM2, ENO2, HUWE1

Gene list: TMEM119
transmembrane protein 119 (NCBI Entrez Gene Database, 338773)
Link: https://ncbi.nlm.nih.gov/gene/338773
